# GSE186810,GSE186813 3 V 5 FURIN MOUSE

Organism: Mus musculus
Source: Enrichr library RummaGEO DrugPerturbations 2025
Set type: genes differentially expressed after treatment with a drug or compound
Resource: https://rummageo.com/

Up-regulated or higher (1156):
a, Aacs, Abca1, Abcb6, Abcc1, Abhd14a, Abhd16b, Abhd4, Abi2, Abl2, Abtb2, Aco1, Acot12, Acot6, Acsl6, Actn3, Acvr1, Adam12, Adam15, Adam8, Adam9, Adamts14, Adap1, Adh4, Ado,
Adora2a, Adora2b, Adra1d, Aebp2, Aff4, Ago2, Ago3, Agpat1, Ahctf1, Ahcyl2, Ahnak, Ak1, Akap1, Akap11, Akr1e1, Alad, Alcam, Aldh7a1, Alg2, Amigo1, Ankrd28, Ankrd46, Ankrd50, Ankrd52, Ankrd55,
Ankrd61, Ano4, Antxr1, Anxa4, Ap1b1, Aph1b, Aprt, Arf6, Arfgef3, Arhgap21, Arhgap29, Arhgdig, Arhgef10l, Arhgef12, Arhgef25, Arhgef5, Arid3a, Arih2, Arl6, Arl5b, Armc2, Armcx3, Asb2, Ash2l, Asph,
Aste1, Atf2, Atf6, Atg2b, Atosb, Atp11a, Atp13a2, Atp2a2, Atp2b4, Atp2c1, Atp6ap2, Atp6v0b, Atp6v0d2, Atp6v0e, Atp6v1b2, Atrip, Atrnl1, Atxn1, Axl, B4galnt3, B4galt2, Bag3, Basp1, Batf3, Bbs4,
Bbs7, Bcl2l1, Bcl2l2, Bcr, Bet1, Bhlhe40, Bicd1, Blcap, Bloc1s3, Bloc1s4, Bloc1s5, Bltp3b, Bmp1, Bmpr1a, Bmpr2, Bod1, Bpnt2, Braf, Bspry, Bst1, Btaf1, Btc, Btg3, C1galt1c1, Ca12,
Ca5b, Calcrl, Calhm2, Canx, Cap2, Casp3, Casp6, Cbx7, Ccdc47, Ccdc50, Ccl22, Ccl5, Ccnd1, Ccnd2, Ccnk, Ccr2, Ccr3, Cd109, Cd14, Cd200r1, Cd24a, Cd274, Cd28, Cd44, Cd81,
Cd82, Cd83, Cdc42bpa, Cdc42bpb, Cdc73, Cdh15, Cdh17, Cdipt, Cdk12, Cdk17, Cdk8, Cdkn1a, Cdkn2b, Cdr2, Cds2, Cebpd, Celsr3, Cep170, Cep170b, Cep85l, Cercam, Cfap251, Cfap54, Cfl2, Cflar,
Chd9, Chic2, Chl1, Chpf2, Chrm4, Chst11, Chst2, Chsy1, Ckap4, Ckb, CKMT1B, Clcn4, Clcn5, Cldn12, Cldnd1, Clgn, Clip3, Cln8, Cltb, Cmas, Cnot12, Colgalt1, Cops8, Cox11, Cpeb3,
Cpeb4, Cpox, Cpped1, Cpt1c, Cptp, Crabp2, Creld1, Crip2, Crtam, Cry2, Csf2, Csnk1e, Csnk1g3, Csrnp2, Ctnna1, Ctsl, Cttnbp2nl, Cul5, Cul7, Cx3cl1, Cxcl16, Cxcl9, Cxcr6, Cyb5d1, Cyb5r3,
Cyfip1, Ahrr, Cyp1b1, Cysltr2, D630045J12Rik, Daglb, Dapk1, Dcbld2, Dclk1, Dcun1d3, Dcxr, Ddhd2, Ddx10, Ddx3x, Degs1, Dennd11, Dennd2c, Dennd3, Dennd4a, Dennd5a, Denr, Desi2, Dgat2, Dgkh, Dhcr24,
Dhx30, Diaph2, Dip2b, Dip2c, Dlec1, Dlk2, Dmrta2, Dmwd, Dmxl2, Dnah3, Dnajb12, Dnajc12, Dnajc25, Dnm3, Dnph1, Dock10, Dock3, Dock9, Dok2, Dpf1, Dpp9, Dtx3, Dusp14, Dusp19, Dusp5,
E2f3, E2f5, E2f7, Eaf1, Ece1, Echdc2, Eda2r, Edn1, Efcab12, Egln3, Ehbp1l1, Ehd1, Ehd2, Eif4e, Elavl1, Ell2, Eloa, Elovl1, Elovl6, Emc6, Eml2, Eml5, Emp1, Eng, Eogt,
Nbl1, Epha2, Epn2, Epop, Epor, Eps8, Erc1, Erfe, Ermn, Ero1a, Errfi1, Esf1, Esm1, Etv5, Etv6, Exoc2, Exoc5, Exph5, Extl2, Eya4, F11r, Fabp3, Fads6, Fam20a, Fam228a,
Fam234b, Fam8a1, Fam91a1, Fasn, Fastkd3, Fbxl17, Fbxo28, Fbxw7, Fbxw8, Fchsd2, Fem1a, Fes, Ffar4, Fgf11, Fgfbp1, Fhip1a, Fitm2, Fkbp5, Flnb, Flvcr1, Fndc3a, Fnip2, Fosl2, Foxf2, Foxj1,
Foxo4, Frmd4a, Frmd4b, Frrs1, Fscn1, Fubp3, Furin, Fxr2, Fyttd1, Gad2, Gadd45g, Galc, Galnt3, Galnt7, Gas2l1, Gas6, Gatad1, Gatm, Gcnt4, Rgs16, Gde1, Gdf11, Gdpd5, Gfi1, Gfpt1, Gfra1,
Ggh, Ggt7, Ggta1, Ghdc, Gja1, Gjc2, Glrx5, Gls2, Gmeb1, Gmnn, Gnaq, Gnb5, Gng2, Gnpda1, Golim4, Golt1b, Gpat4, Gpatch2, Gpd2, Gphn, Gpr160, Gpr174, Gpr18, Gpr65, Gpr68,
Gprin2, Gria3, Gsk3b, Gsto1, Gtpbp10, Gzmb, GZMH, Gzmk, Hacd2, Hacd3, Hapln1, Havcr2, Hbegf, Hccs, Hdac2, Hdac9, Hectd2, Herpud1, Hes1, Hgh1, Hhat, Hic1, Hip1, Hk2, HLA-DQA1,
Hmox1, Hnrnpa1, Hnrnph1, Cpd, Homer3, Hook1, Hook2, Hopx, Hs2st1, Hs6st1, Hsf2, Hsp90aa1, Huwe1, Iba57, Icam1, Icos, Id2, Ier3, Ier5, Ifng, Ift56, Igdcc4, Igf2, Igsf10, Igsf8,
Il10, Il12rb2, Il18r1, Il18rap, Il1rl1, Il1rl2, Il2, Il21, Il21r, Il23a, Il23r, Il2ra, Il3, Impact, Inafm1, Ing5, Inhba, Inka1, Ino80c, Inppl1, Insig1, Insr, Intu, Ipo13, Ipo4,
Iqsec1, Iqsec2, Irak1bp1, Irf5, Islr2, Itgav, Itgb1, Itpr1, Itpripl2, Ivd, Jag2, Jagn1, Jak2, Jakmip2, Jaml, Jcad, Jmy, Jun, Junb, Kank3, Katnbl1, Kbtbd8, Elk3, Kcnk7, Kcnn1,
Kcnq2, Kcnq5, Kctd17, Kdelr2, Kdelr3, KIAA0825, Kif13b, Kif1b, Kif3a, Kif5c, Kit, Klf7, Klhdc8b, Klhl2, Klhl8, Klrb1, Ksr1, L2hgdh, L3mbtl2, Lamc1, Lamc2, Laptm4b, Lats1, Lctl, Ldaf1,
Ldlr, Lgals3, Lhfpl2, Lipg, Lman1, Lmbrd2, Lmtk2, Lnpk, LOC728743, Lpp, Lrba, Lrp12, Lrp5, Lrrc49, Lrrc8b, Lrrk2, Lsm8, Lta, Ltb4r2, Ltbr, Ly75, Lysmd2, Mab21l3, Maco1, Mafg,
Mafk, Maged1, Magee1, Magohb, Malt1, Mamdc2, Maml3, Man1a2, Map3k7, Map3k8, Map9, Mapk1ip1l, Mapkapk3, Marchf5, Marchf9, Mast4, Mbd5, Mblac1, Mcfd2, Mctp2, Mdfic, Mdm2, Mdn1, Med12l, Med13l,
Med27, Med30, Megf8, Mex3c, Mfhas1, Mfsd2a, Mfsd6, Mgat4a, Mgll, Micos10, Mid2, Mlf2, Mllt3, Mmp10, Mob1b, Morf4l2, Morn4, Mphosph6, Mpp2, Mpzl1, Mpzl2, Mpzl3, Mreg, Msantd7, Msc,
Msi1, Mt3, Mthfd2l, Mybl1, Mycl, Myef2, Myh11, Myo10, Naf1, Nap1l3, Nckap1, Ncoa1, Ncs1, Ncstn, Ndel1, Ndfip2, Ndrg4, Nebl, Nectin1, Nedd4, Nek4, Nek6, Nf1, Nf2, Nfat5,
Nfkb1, Nfkb2, Nfkbia, Ninj1, Nkain1, Nkg7, Nlgn2, Nopchap1, Nos2, Npdc1, Npepps, Nploc4, Nptn, Nr2c1, Nr4a2, Nr6a1, Nras, Nrip3, Nrtn, Nrxn3, Nsf, Nt5dc3, Nus1, Nyx, Oaf,
Obscn, Obsl1, Olfm1, Osbpl8, Osgin2, Osr2, Otud4, Otud6b, Otud7b, Otulin, Oxsr1, P2rx3, P2rx7, P2ry12, P3h1, P4ha2, P4htm, Pafah1b2, Pak6, Papss2, Pbx3, Pcdhb15, Pcdhgc3, Pcgf3, Pde10a,
Pde4a, Pde7a, Pdgfa, Pdgfb, Pdpn, Peak1, Peli1, Peli2, Pgam1, Pigf, Pgrmc2, Phlda3, Phldb1, Pi4k2b, Pias2, Piezo1, Pigl, Pigm, Pik3ap1, Pik3r6, Pikfyve, Pim3, Pin1, Pip5k1a, Pir,
Pithd1, Plac8, Plagl1, Plagl2, Plau, Plbd2, Plcb3, Plcg2, Plcl1, Plekha3, Plk3, Plod2, Plod3, Pls1, Plxdc2, Plxnb2, Plxnc1, Pnma2, Pno1, Pnpla6, Pnpo, Podnl1, Pogk, Poglut2, Poglut3,
Polr2d, Polr2l, Polr3g, POM121C, Ppm1a, Ppm1j, Ppme1, Ppp1r13l, Ppp1r15b, Ppp1r16a, Ppp1r3b, Ppp2cb, Ppp2r3a, Ppp2r5b, Pptc7, Prag1, Prdm1, Prelid2, Prf1, Prkar2a, Prkcb, Prkce, Prkx, Prmt6, Prnp,
Procr, Prorp, Proser1, Prps1, Prr5, Prrt3, Prtg, Prxl2a, Ptbp2, Ptgdr2, Ptger2, Ptger4, Ptpn3, Ptpn4, Ptpn5, Ptprj, Ptprk, Pttg1ip, Pxdc1, Qpct, Qrich1, Rab15, Rab20, Rab27a, Rab33b,
Rab34, Rab39b, Rab3gap2, Rab5if, Rabgap1l, Rabggtb, Rai14, Ranbp17, Rap2a, Rap2b, Rapgef2, Raph1, Rasa2, Rasal1, Rasal2, Rbfox2, Rbm15, Rbm24, Rbpj, Rbsn, Rc3h1, Rcor2, Rdh13, Reep1, Rel,
Rgs1, Rgs12, Rgs3, Rgs8, Rhbdf1, Rhbdf2, Rhbdl1, Rhob, Rhoc, Rhod, Ric1, Ric3, Ric8a, Rassf4, Rinl, Riok2, Rlig1, Rlim, Rnd1, Rnd2, Rnf11, Rnf126, Rnf13, Rnf149, Rnf157,
Rnf185, Rnf187, Rnf19a, Rnf222, Rnf24, Rnf41, Rnf44, Rnf7, Ro60, Robo3, Rps6kc1, Rrn3, Rsad1, Rsl24d1, Rtl5, Rubcnl, Runx2, Rwdd4a, Rxylt1, Rybp, S100a11, S100a3, S100a6, S1pr2, Sack1g,
Sack1h, Sacs, Sall2, Samd8, Sap30, Sardh, Sbk2, Sbno1, Scai, Scamp1, Scamp5, Scin, Sco2, Sdc1, Sdc4, Sde2, Sec14l2, Sec16a, Sec24d, Sele, Selp, Sema3c, Sema4c, Sema6d, Sema7a,
Senp2, Senp3, Sephs2, Septin8, Serinc1, Serinc5, Serpine1, Serpine2, Sesn2, Aig1, Spp1, Sh3d19, Sh3pxd2b, Sh3yl1, Shld3, Sik3, Sirt2, Six1, Six4, Skil, Slamf1, Slamf7, Slc12a2, Slc12a4, Slc13a3,
Slc15a3, Slc16a10, Slc16a6, Slc17a6, Slc19a2, Slc20a1, Slc24a3, Slc25a13, Slc25a17, Slc26a2, Slc2a1, Slc2a6, Slc30a7, Slc35a1, Slc35d3, Slc35e4, Slc35f2, Slc38a2, Slc39a10, Slc39a12, Slc39a14, Slc39a4, Slc39a8, Slc43a3, Slc44a1,
Slc44a5, Slc4a11, Slc4a4, Slc4a7, Slc52a2, Slc5a3, Slc5a6, Slc66a2, Slc68a1, Slc6a6, Slc7a4, Slc7a6, Slco3a1, Smim3, Smim7, Smo, Smox, Smpd4, Smpdl3b, Snai1, Snu13, Snx12, Snx8, Soat1, Sorbs3, Sort1,
Sos2, Sowahc, Sox15, Sox4, Sox5, Sp4, Spats2, Spib, Spink2, Spire1, Spns1, Sppl3, Spsb4, Spta1, Sptbn2, Srebf2, Srp19, Srsf5, Ss18l2, Ssr1, Ssrp1, St3gal1, St3gal6, St6galnac4, St6galnac6,
Stam, Stat5a, Stat5b, Stimate, Stk35, Stk40, Stmn3, Ston2, Stra6, Stx11, Stxbp5, Styk1, Sulf2, Syngr1, Syngr2, Syt14, Sytl3, Tab2, Tacstd2, Taf13, Taf4b, Tafa3, Taok1, Tardbp, Tasp1,
Tbkbp1, Tbx21, Tcerg1, Me1, Tcf7l2, Tet2, Tex15, Tfb2m, Tfcp2l1, Tfe3, Tfrc, Tgfbr3, Tgif1, Themis, Themis2, Timp3, Tlcd2, Tlcd3a, Tln2, Tm4sf5, Tm9sf4, Tma16, Tmbim1, Tmcc2, Tmed4,
Tmem101, Tmem102, Tmem109, Tmem131, Tmem132a, Tmem141, Tmem144, Tmem147, Tmem163, Tmem168, Tmem170, Tmem184b, Tmem184c, Tmem203, Tmem216, Tmem243, Tmem248, Tmem35a, Tmem39a, Tmem63b, Tmem70, Tmtc2, Tnf, Tnfaip1, Tnfaip3,
Tnfaip8, Tnfrsf1b, Tnfrsf4, Tnfrsf9, Tnfsf10, Tnfsf4, Tnpo2, Tnpo3, Tomm5, TP53BP2, Tpbg, Tpp1, Traf1, Traf4, Trappc10, Trappc4, Trerf1, Trh, Trim36, Trim6, Trim66, Trim71, Trmt10c, Trp53inp2, Trps1,
Tsc22d2, Tsnax, Tspan3, Tspan4, Tspan6, Ttbk2, Ttc19, Ttc39b, Ttc39c, Ttll4, Tubb6, Twist1, Uba2, Ubac2, Ubald2, Ube2g2, Ube2i, Ube2m, Ube2o, Ube2q2, Ube2w, Ube3a, Ube3c, Ube4b, Ubfd1,
Ubn2, Ubqln1, Ubr5, Ubtd1, Uchl5, Upb1, Uprt, Usp12, Utp20, Utp23, Vash2, Vcl, Vmp1, Vps33b, Vps37a, Vps50, Vsig10l, Vwa8, Wdfy2, Wdfy3, Wdr3, Wdr54, Wdr59, Wnt5b, Wtip,
Wwp1, Xpo7, Xylb, Yap1, Yipf6, Yod1, Zbtb20, Zbtb32, Zbtb38, Zc3h12c, Zcchc10, Zdhhc17, Zeb1, Zeb2, Zfand6, Zfp296, Zfp365, Zfp385a, Zfp598, Zfp609, Zfp653, Zfta, Zmat3, Zmiz2, Zmpste24,
Zswim3, Zswim4, Zswim7, Zswim8

Study: GSE186810, GSE186813
